Ralimetinib dimesylate_NCI-H2030
Homo sapiens, Harmonizome dataset Tahoe Therapeutics Tahoe 100M Perturbation Atlas

Ralimetinib dimesylate perturbation in NCI-H2030 cell line (Tahoe Therapeutics)

Set type: drug perturbation
Association: gene-drug perturbation associations by differential expression of gene following drug perturbation
Measurement: gene expression by RNA-seq

Increased expression (100):
- MT2A (metallothionein 2A)
- VIM (vimentin)
- HSP90AA1 (heat shock protein 90 alpha family class A member 1)
- PYGL (glycogen phosphorylase L)
- ERO1A (endoplasmic reticulum oxidoreductase 1 alpha)
- RPS17 (ribosomal protein S17)
- ANGPTL4 (angiopoietin like 4)
- PITPNC1 (phosphatidylinositol transfer protein cytoplasmic 1)
- RPL31 (ribosomal protein L31)
- RPS27 (ribosomal protein S27)
- RAD51B (RAD51 paralog B)
- RPL23 (ribosomal protein L23)
- SLC25A37 (solute carrier family 25 member 37)
- PLOD2 (procollagen-lysine,2-oxoglutarate 5-dioxygenase 2)
- RPS3 (ribosomal protein S3)
- ARHGAP26 (Rho GTPase activating protein 26)
- COXFA4L3 (cytochrome c oxidase associated subunit FA4L3)
- RPS12 (ribosomal protein S12)
- RPL37A (ribosomal protein L37a)
- BASP1 (brain abundant membrane attached signal protein 1)
- TAF15 (TATA-box binding protein associated factor 15)
- CALM1 (calmodulin 1)
- FMNL2 (formin like 2)
- HLA-B (major histocompatibility complex, class I, B)
- RPL35A (ribosomal protein L35a)
- FLNB (filamin B)
- DHRS7 (dehydrogenase/reductase 7)
- MAP3K5 (mitogen-activated protein kinase kinase kinase 5)
- LDHA (lactate dehydrogenase A)
- KCNMA1 (potassium calcium-activated channel subfamily M alpha 1)
- NEGR1 (neuronal growth regulator 1)
- EIF2S2 (eukaryotic translation initiation factor 2 subunit beta)
- ITGA6 (integrin subunit alpha 6)
- FLNA (filamin A)
- TMSB10 (thymosin beta 10)
- MTHFD1L (methylenetetrahydrofolate dehydrogenase (NADP+ dependent) 1 like)
- LMNA (lamin A/C)
- AKAP13 (A-kinase anchoring protein 13)
- TRIO (trio Rho guanine nucleotide exchange factor)
- RPL26 (ribosomal protein L26)
- RPL36 (ribosomal protein L36)
- RPS8 (ribosomal protein S8)
- PRR16 (proline rich 16)
- AGAP1 (ArfGAP with GTPase domain, ankyrin repeat and PH domain 1)
- NEBL (nebulette)
- HMGA2 (high mobility group AT-hook 2)
- UGCG (UDP-glucose ceramide glucosyltransferase)
- TIMP1 (TIMP metallopeptidase inhibitor 1)
- FAM107B (family with sequence similarity 107 member B)
- KCNQ5 (potassium voltage-gated channel subfamily Q member 5)
- NHSL1 (NHS like 1)
- RORA (RAR related orphan receptor A)
- PRKD1 (protein kinase D1)
- KIAA0319 (KIAA0319)
- SH3KBP1 (SH3 domain containing kinase binding protein 1)
- PHLDB2 (pleckstrin homology like domain family B member 2)
- RPS19 (ribosomal protein S19)
- SNX14 (sorting nexin 14)
- SHANK2 (SH3 and multiple ankyrin repeat domains 2)
- SBF2 (SET binding factor 2)
- NPAS2 (neuronal PAS domain protein 2)
- LPP (LIM domain containing preferred translocation partner in lipoma)
- HERC4 (HECT and RLD domain containing E3 ubiquitin protein ligase 4)
- HLA-A (major histocompatibility complex, class I, A)
- GRAMD1B (GRAM domain containing 1B)
- KMT2C (lysine methyltransferase 2C)
- SAMD4A (sterile alpha motif domain containing 4A)
- DYNC1H1 (dynein cytoplasmic 1 heavy chain 1)
- IGF2BP2 (insulin like growth factor 2 mRNA binding protein 2)
- MCFD2 (multiple coagulation factor deficiency 2, ER cargo receptor complex subunit)
- RPL12 (ribosomal protein L12)
- SPTLC2 (serine palmitoyltransferase long chain base subunit 2)
- CAVIN1 (caveolae associated protein 1)
- PABPN1 (poly(A) binding protein nuclear 1)
- FEZ2 (fasciculation and elongation protein zeta 2)
- SMYD3 (SET and MYND domain containing 3)
- CMIP (c-Maf inducing protein)
- SERPINE2 (serpin family E member 2)
- MAP4 (microtubule associated protein 4)
- RPL36AL (ribosomal protein L36a like)
- PDGFC (platelet derived growth factor C)
- TMEM245 (transmembrane protein 245)
- RYK (receptor like tyrosine kinase)
- SMC4 (structural maintenance of chromosomes 4)
- CDH4 (cadherin 4)
- RB1CC1 (RB1 inducible coiled-coil 1)
- NEMF (nuclear export mediator factor)
- B2M (beta-2-microglobulin)
- EHBP1 (EH domain binding protein 1)
- PTPRM (protein tyrosine phosphatase receptor type M)
- RPL18 (ribosomal protein L18)
- TMEM14B (transmembrane protein 14B)
- FRMD5 (FERM domain containing 5)
- EGFR (epidermal growth factor receptor)
- COX4I1 (cytochrome c oxidase subunit 4I1)
- RPL37 (ribosomal protein L37)
- CHD1L (chromodomain helicase DNA binding protein 1 like)
- TPI1 (triosephosphate isomerase 1)
- CEMIP (cell migration inducing hyaluronidase 1)
- MT1F (metallothionein 1F)

Decreased expression (100):
- GAPDH (glyceraldehyde-3-phosphate dehydrogenase)
- TM4SF1 (transmembrane 4 L six family member 1)
- TFPI2 (tissue factor pathway inhibitor 2)
- PM20D1 (peptidase M20 domain containing 1)
- TXNRD1 (thioredoxin reductase 1)
- ACTG1 (actin gamma 1)
- PABPC1 (poly(A) binding protein cytoplasmic 1)
- POTEF (POTE ankyrin domain family member F)
- FTL (ferritin light chain)
- FGB (fibrinogen beta chain)
- HSPA5 (heat shock protein family A (Hsp70) member 5)
- ROBO2 (roundabout guidance receptor 2)
- EIF1 (eukaryotic translation initiation factor 1)
- ITGB1 (integrin subunit beta 1)
- MAP1LC3B (microtubule associated protein 1 light chain 3 beta)
- AKAP12 (A-kinase anchoring protein 12)
- HNRNPA2B1 (heterogeneous nuclear ribonucleoprotein A2/B1)
- YBX1 (Y-box binding protein 1)
- AP2B1 (adaptor related protein complex 2 subunit beta 1)
- IGF2 (insulin like growth factor 2)
- HSP90B1 (heat shock protein 90 beta family member 1)
- SLC38A2 (solute carrier family 38 member 2)
- HNRNPC (heterogeneous nuclear ribonucleoprotein C)
- RBM39 (RNA binding motif protein 39)
- ERBIN (erbb2 interacting protein)
- RPS2 (ribosomal protein S2)
- UBC (ubiquitin C)
- SLC2A3 (solute carrier family 2 member 3)
- IER3 (immediate early response 3)
- STAT3 (signal transducer and activator of transcription 3)
- PPP3CA (protein phosphatase 3 catalytic subunit alpha)
- NQO1 (NAD(P)H quinone dehydrogenase 1)
- PTMA (prothymosin alpha)
- ERRFI1 (ERBB receptor feedback inhibitor 1)
- EEF1A1 (eukaryotic translation elongation factor 1 alpha 1)
- RPL8 (ribosomal protein L8)
- SLC38A1 (solute carrier family 38 member 1)
- HSPA8 (heat shock protein family A (Hsp70) member 8)
- ATP5F1B (ATP synthase F1 subunit beta)
- UBR5 (ubiquitin protein ligase E3 component n-recognin 5)
- FTH1 (ferritin heavy chain 1)
- GLG1 (golgi glycoprotein 1)
- EEF2 (eukaryotic translation elongation factor 2)
- CALM2 (calmodulin 2)
- EIF3H (eukaryotic translation initiation factor 3 subunit H)
- RHOA (ras homolog family member A)
- RPS23 (ribosomal protein S23)
- RICTOR (RPTOR independent companion of MTOR complex 2)
- FBXO11 (F-box protein 11)
- RPS21 (ribosomal protein S21)
- LOC112694756 (uncharaterized LOC112694756)
- CANX (calnexin)
- RHEB (Ras homolog, mTORC1 binding)
- MKLN1 (muskelin 1)
- PTP4A1 (protein tyrosine phosphatase 4A1)
- SPAG9 (sperm associated antigen 9)
- CCT5 (chaperonin containing TCP1 subunit 5)
- CNOT1 (CCR4-NOT transcription complex subunit 1)
- EGR1 (early growth response 1)
- RPS5 (ribosomal protein S5)
- ZFAND3 (zinc finger AN1-type containing 3)
- SEMA3C (semaphorin 3C)
- RTN4 (reticulon 4)
- CXCL8 (C-X-C motif chemokine ligand 8)
- CAMTA1 (calmodulin binding transcription activator 1)
- DDX5 (DEAD-box helicase 5)
- NTN4 (netrin 4)
- TRMT112 (tRNA methyltransferase activator subunit 11-2)
- PPIB (peptidylprolyl isomerase B)
- PKM (pyruvate kinase M1/2)
- LDHB (lactate dehydrogenase B)
- RPL4 (ribosomal protein L4)
- RPL19 (ribosomal protein L19)
- IFIT2 (interferon induced protein with tetratricopeptide repeats 2)
- PDE4D (phosphodiesterase 4D)
- GOLT1B (golgi transport 1B)
- RAB1A (RAB1A, member RAS oncogene family)
- PTK2 (protein tyrosine kinase 2)
- ARL5B (ARF like GTPase 5B)
- RPS11 (ribosomal protein S11)
- MARCHF6 (membrane associated ring-CH-type finger 6)
- LANCL1 (LanC like glutathione S-transferase 1)
- HNRNPA1 (heterogeneous nuclear ribonucleoprotein A1)
- ETS1 (ETS proto-oncogene 1, transcription factor)
- ADAR (adenosine deaminase RNA specific)
- TPM3 (tropomyosin 3)
- ARHGEF12 (Rho guanine nucleotide exchange factor 12)
- TAX1BP1 (Tax1 binding protein 1)
- PPP2CA (protein phosphatase 2 catalytic subunit alpha)
- BCLAF1 (BCL2 associated transcription factor 1)
- MCL1 (MCL1 apoptosis regulator, BCL2 family member)
- SRGN (serglycin)
- HNRNPU (heterogeneous nuclear ribonucleoprotein U)
- CTNND1 (catenin delta 1)
- AFF4 (ALF transcription elongation factor 4)
- TAGLN2 (transgelin 2)
- KHDC4 (KH domain containing 4, pre-mRNA splicing factor)
- ANKHD1 (ankyrin repeat and KH domain containing 1)
- NAMPT (nicotinamide phosphoribosyltransferase)
- CLTC (clathrin heavy chain)
